Set: meclofenoxate-4729
Species: Homo sapiens
Database: Harmonizome dataset CMAP Signatures of Differentially Expressed Genes for Small Molecules
Set type: small molecule perturbation
Association: gene-small molecule associations by differential expression of gene following small molecule perturbation
Measurement: gene expression by microarray

Increased expression (99):
AFDN, AHNAK, AMPD3, ANKRD2, APC, ARAP1, ARHGAP26, ATXN8OS, BMP10, BTF3P11, C1QB, CALML5, CCDC71, CD160, CDC42EP3, CDK14, CDO1, CFAP45, CHI3L1, CLTB, CNN3, CNTNAP2, COL1A1, COL5A2, COQ8B,
CPLANE2, CPSF1, CRYGC, DMPK, ENOX2, FER1L4, FEZ1, FGF18, FGFR2, FSCN1, FUT4, GABRB2, GALNT12, GJA8, GLP1R, GPNMB, GPRC5D, HS3ST3A1, IBTK, ICOSLG, IGHM, IGLJ3, INHBA, KCNH2, KRT9,
LOC79999, LPL, LRRFIP1, MAP3K13, MAPK7, MAPK8IP3, MATN3, MEF2D, MYL4, NBR2, NECTIN3, NFKB2, NR2E3, OPLAH, OSGIN1, PDE5A, PEG10, PHF1, PIGC, PLCD1, RASAL2, RERE, RHBG, RNF125, S100A8,
SETBP1, SLC14A1, SLC27A6, SLC2A3, SLC30A3, SMYD2, SPTBN5, SRD5A2, TBC1D2, TECTA, TFAP2B, THOP1, TMEM45A, TNFRSF25, TNFSF10, TSC22D4, TSPAN9, UBE2I, VNN2, ZBED4, ZCCHC24, ZNF112, ZNF419, ZSCAN2

Decreased expression (98):
- SEC14L2 (SEC14 like lipid binding 2)
- DEAF1 (DEAF1 transcription factor)
- TLR5 (toll like receptor 5)
- CCNO (cyclin O)
- SLC34A2 (solute carrier family 34 member 2)
- PIP5K1A (phosphatidylinositol-4-phosphate 5-kinase type 1 alpha)
- C1orf105 (chromosome 1 open reading frame 105)
- CCDC186 (coiled-coil domain containing 186)
- FKBP5 (FKBP prolyl isomerase 5)
- SMARCD3 (SWI/SNF related BAF chromatin remodeling complex subunit D3)
- P2RY1 (purinergic receptor P2Y1)
- SLC9A2 (solute carrier family 9 member A2)
- USP36 (ubiquitin specific peptidase 36)
- PPIP5K1 (diphosphoinositol pentakisphosphate kinase 1)
- USB1 (U6 snRNA biogenesis phosphodiesterase 1)
- DSCAM (DS cell adhesion molecule)
- LOC390998
- MTCP1 (mature T cell proliferation 1)
- STAG3L4 (STAG3 cohesin complex component like 4 (pseudogene))
- LTBP2 (latent transforming growth factor beta binding protein 2)
- H1-3 (H1.3 linker histone, cluster member)
- SLC2A11 (solute carrier family 2 member 11)
- IFI6 (interferon alpha inducible protein 6)
- WDR76 (WD repeat domain 76)
- LRCH1 (leucine rich repeats and calponin homology domain containing 1)
- FAM131A (family with sequence similarity 131 member A)
- PHEX (phosphate regulating endopeptidase X-linked)
- SMG1 (SMG1 nonsense mediated mRNA decay associated PI3K related kinase)
- CBL (Cbl proto-oncogene)
- MEFV (MEFV innate immunity regulator, pyrin)
- BATF (basic leucine zipper ATF-like transcription factor)
- VASH2 (vasohibin 2)
- ZNF35 (zinc finger protein 35)
- SLC8B1 (solute carrier family 8 member B1)
- PDE6B (phosphodiesterase 6B)
- AGMAT (agmatinase (putative))
- NNAT (neuronatin)
- MFGE8 (milk fat globule EGF and factor V/VIII domain containing)
- LZTS3 (leucine zipper tumor suppressor family member 3)
- MAP3K2 (mitogen-activated protein kinase kinase kinase 2)
- CLDN1 (claudin 1)
- H1-4 (H1.4 linker histone, cluster member)
- JHY (junctional cadherin complex regulator)
- ADGRG2 (adhesion G protein-coupled receptor G2)
- PDIA3 (protein disulfide isomerase family A member 3)
- ZNF442 (zinc finger protein 442)
- HIRA (histone cell cycle regulator)
- NCALD (neurocalcin delta)
- RAI2 (retinoic acid induced 2)
- ADCY7 (adenylate cyclase 7)
- ZNF480 (zinc finger protein 480)
- GTF2A1 (general transcription factor IIA subunit 1)
- SPRYD7 (SPRY domain containing 7)
- ARHGEF1 (Rho guanine nucleotide exchange factor 1)
- MED15 (mediator complex subunit 15)
- CCDC85C (coiled-coil domain containing 85C)
- MTA2 (metastasis associated 1 family member 2)
- CWF19L1 (CWF19 like cell cycle control factor 1)
- NEUROD4 (neuronal differentiation 4)
- GJA9 (gap junction protein alpha 9)
- NOCT (nocturnin)
- HNRNPA3P1 (heterogeneous nuclear ribonucleoprotein A3 pseudogene 1)
- ARHGEF17 (Rho guanine nucleotide exchange factor 17)
- SLC39A1 (solute carrier family 39 member 1)
- LINC03124 (long independently transcribed non-coding RNA 3124)
- BAX (BCL2 associated X, apoptosis regulator)
- MRPS18C (mitochondrial ribosomal protein S18C)
- ITGA3 (integrin subunit alpha 3)
- GPR143 (G protein-coupled receptor 143)
- SELL (selectin L)
- CLEC7A (C-type lectin domain containing 7A)
- PCDHGA8 (protocadherin gamma subfamily A, 8)
- ABCB8 (ATP binding cassette subfamily B member 8)
- NEAT1 (nuclear paraspeckle assembly transcript 1)
- SMAD5 (SMAD family member 5)
- HNRNPUL2 (heterogeneous nuclear ribonucleoprotein U like 2)
- CYP4F11 (cytochrome P450 family 4 subfamily F member 11)
- PARD6A (par-6 family cell polarity regulator alpha)
- PRSS53 (serine protease 53)
- PRKAB2 (protein kinase AMP-activated non-catalytic subunit beta 2)
- TGFB1I1 (transforming growth factor beta 1 induced transcript 1)
- METTL16 (methyltransferase 16, RNA N6-adenosine)
- ZNF423 (zinc finger protein 423)
- ONECUT1 (one cut homeobox 1)
- ALS2CL (ALS2 C-terminal like)
- SCGB2A2 (secretoglobin family 2A member 2)
- TNKS2 (tankyrase 2)
- SCD5 (stearoyl-CoA desaturase 5)
- KCNF1 (potassium voltage-gated channel modifier subfamily F member 1)
- RNF208 (ring finger protein 208)
- UPK3B (uroplakin 3B)
- TCTN2 (tectonic family member 2)
- DAPP1 (dual adaptor of phosphotyrosine and 3-phosphoinositides 1)
- TTLL1 (TTL family tubulin polyglutamylase complex subunit L1)
- GNG4 (G protein subunit gamma 4)
- SULT1B1 (sulfotransferase family 1B member 1)
- GSTCD (glutathione S-transferase C-terminal domain containing)
- CCDC6 (coiled-coil domain containing 6)
